CPC009 MCF7 6H-vu0365118-1-10.0
Homo sapiens, Enrichr library LINCS L1000 Chem Pert

Set type: genes differentially expressed after treatment with a drug or compound
Resource: https://clue.io/

Up-regulated or higher (37):
ADAM28, ADGRL4, ALDH4A1, ARL6IP1, ATN1, ATP2B1, BHLHE40, BRD4, BTBD3, C5, CALM1, CCDC81, CCR9, DPYD, DR1, EFCAB11, EIF1AX, EPAS1, FBXO9, FERMT2, FFAR2, GCAT, GULP1, HMBS, HOMER2,
KCNA3, KCNK5, MELK, NOTCH1, NPR1, PGM1, PRDX6, PTK2B, PUS7L, WWC2, ZNF821, ZNF862

Down-regulated or lower (32):
- DSC3 (desmocollin 3)
- ABR (ABR activator of RhoGEF and GTPase)
- CDK5R1 (cyclin dependent kinase 5 regulatory subunit 1)
- ZNF79 (zinc finger protein 79)
- ZNHIT2 (zinc finger HIT-type containing 2)
- ITGB4 (integrin subunit beta 4)
- SRCAP (Snf2 related CREBBP activator protein)
- OPLAH (5-oxoprolinase, ATP-hydrolysing)
- ZNHIT6 (zinc finger HIT-type containing 6)
- B3GNT1
- PDE4DIP (phosphodiesterase 4D interacting protein)
- INF2 (inverted formin 2)
- PTPN21 (protein tyrosine phosphatase non-receptor type 21)
- KLHL35 (kelch like family member 35)
- CDK10 (cyclin dependent kinase 10)
- TRPM3 (transient receptor potential cation channel subfamily M member 3)
- MAPK13 (mitogen-activated protein kinase 13)
- ANXA11 (annexin A11)
- KPNA6 (karyopherin subunit alpha 6)
- ZXDB (zinc finger X-linked duplicated B)
- ALOX5AP (arachidonate 5-lipoxygenase activating protein)
- CLCNKB (chloride voltage-gated channel Kb)
- ITGA2B (integrin subunit alpha 2b)
- ZNF787 (zinc finger protein 787)
- CCDC85B (coiled-coil domain containing 85B)
- ZNF783 (zinc finger protein 783)
- ZNHIT3 (zinc finger HIT-type containing 3)
- PIN1P1 (peptidylprolyl cis/trans isomerase, NIMA-interacting 1 pseudogene 1)
- TP53BP1 (tumor protein p53 binding protein 1)
- ITGA2 (integrin subunit alpha 2)
- BCAR3 (BCAR3 adaptor protein, NSP family member)
- BDH2 (3-hydroxybutyrate dehydrogenase 2)
